Set: Folic acid_SW 900
Species: Homo sapiens
Database: Harmonizome dataset Tahoe Therapeutics Tahoe 100M Perturbation Atlas
Description: Folic acid perturbation in SW 900 cell line (Tahoe Therapeutics)
Set type: drug perturbation
Association: gene-drug perturbation associations by differential expression of gene following drug perturbation
Measurement: gene expression by RNA-seq

Increased expression (100):
- ASPH (aspartate beta-hydroxylase)
- FN1 (fibronectin 1)
- GAPDH (glyceraldehyde-3-phosphate dehydrogenase)
- NRG1 (neuregulin 1)
- TMEM156 (transmembrane protein 156)
- DCBLD2 (discoidin, CUB and LCCL domain containing 2)
- TRIO (trio Rho guanine nucleotide exchange factor)
- NRP1 (neuropilin 1)
- ITGA2 (integrin subunit alpha 2)
- PTK2 (protein tyrosine kinase 2)
- FNDC3B (fibronectin type III domain containing 3B)
- HMGA2 (high mobility group AT-hook 2)
- KCNQ5 (potassium voltage-gated channel subfamily Q member 5)
- CDH11 (cadherin 11)
- EXT1 (exostosin glycosyltransferase 1)
- DST (dystonin)
- EFNA5 (ephrin A5)
- GLIS3 (GLIS family zinc finger 3)
- KCNMA1 (potassium calcium-activated channel subfamily M alpha 1)
- YWHAZ (tyrosine 3-monooxygenase/tryptophan 5-monooxygenase activation protein zeta)
- OSMR (oncostatin M receptor)
- LIMCH1 (LIM and calponin homology domains 1)
- AHR (aryl hydrocarbon receptor)
- LTBP1 (latent transforming growth factor beta binding protein 1)
- GRB10 (growth factor receptor bound protein 10)
- NDRG1 (N-myc downstream regulated 1)
- SMYD3 (SET and MYND domain containing 3)
- PHLDA1 (pleckstrin homology like domain family A member 1)
- IL6ST (interleukin 6 cytokine family signal transducer)
- MYH9 (myosin heavy chain 9)
- NPAS2 (neuronal PAS domain protein 2)
- SPRED2 (sprouty related EVH1 domain containing 2)
- PLCB1 (phospholipase C beta 1)
- GBE1 (1,4-alpha-glucan branching enzyme 1)
- HIF1A (hypoxia inducible factor 1 subunit alpha)
- PDE4D (phosphodiesterase 4D)
- AHNAK (AHNAK nucleoprotein)
- SMAD3 (SMAD family member 3)
- WWTR1 (WW domain containing transcription regulator 1)
- MGAT5 (alpha-1,6-mannosylglycoprotein 6-beta-N-acetylglucosaminyltransferase)
- CRIM1 (cysteine rich transmembrane BMP regulator 1)
- PKM (pyruvate kinase M1/2)
- FOXP1 (forkhead box P1)
- VEGFC (vascular endothelial growth factor C)
- SVIL (supervillin)
- MAP4K4 (mitogen-activated protein kinase kinase kinase kinase 4)
- CAB39 (calcium binding protein 39)
- HIPK2 (homeodomain interacting protein kinase 2)
- ATXN1 (ataxin 1)
- ELL2 (elongation factor for RNA polymerase II 2)
- PHC2 (polyhomeotic homolog 2)
- HIVEP2 (HIVEP zinc finger 2)
- ANKRD11 (ankyrin repeat domain 11)
- RERE (arginine-glutamic acid dipeptide repeats)
- IMMP2L (inner mitochondrial membrane peptidase subunit 2)
- NRIP1 (nuclear receptor interacting protein 1)
- GPCPD1 (glycerophosphocholine phosphodiesterase 1)
- TOP1 (DNA topoisomerase I)
- RABGAP1L (RAB GTPase activating protein 1 like)
- SMURF2 (SMAD specific E3 ubiquitin protein ligase 2)
- PRELID2 (PRELI domain containing 2)
- RICTOR (RPTOR independent companion of MTOR complex 2)
- SYT1 (synaptotagmin 1)
- MBNL1 (muscleblind like splicing regulator 1)
- MBD5 (methyl-CpG binding domain protein 5)
- GPC6 (glypican 6)
- UBR5 (ubiquitin protein ligase E3 component n-recognin 5)
- PRKCA (protein kinase C alpha)
- MCTP2 (multiple C2 and transmembrane domain containing 2)
- ZBTB20 (zinc finger and BTB domain containing 20)
- LRMDA (leucine rich melanocyte differentiation associated)
- PPFIBP1 (PPFIB scaffold protein 1)
- EPS8 (EGFR pathway substrate 8, signaling adaptor)
- CNIH3 (cornichon family AMPA receptor auxiliary protein 3)
- AGAP1 (ArfGAP with GTPase domain, ankyrin repeat and PH domain 1)
- SPTBN1 (spectrin beta, non-erythrocytic 1)
- TMEM131 (transmembrane protein 131)
- SIPA1L1 (signal induced proliferation associated 1 like 1)
- JMJD1C (jumonji domain containing 1C)
- TTC28 (tetratricopeptide repeat domain 28)
- LCOR (ligand dependent nuclear receptor corepressor)
- SEPTIN9 (septin 9)
- RASAL2 (RAS protein activator like 2)
- CD44 (CD44 molecule (IN blood group))
- NHS (NHS actin remodeling regulator)
- ETV1 (ETS variant transcription factor 1)
- CAPN2 (calpain 2)
- ERRFI1 (ERBB receptor feedback inhibitor 1)
- MAML2 (mastermind like transcriptional coactivator 2)
- VPS13B (vacuolar protein sorting 13 homolog B)
- RAD51B (RAD51 paralog B)
- ACTN4 (actinin alpha 4)
- KDM4C (lysine demethylase 4C)
- EXOC4 (exocyst complex component 4)
- FHIT (fragile histidine triad diadenosine triphosphatase)
- NR3C1 (nuclear receptor subfamily 3 group C member 1)
- DOCK5 (dedicator of cytokinesis 5)
- TFPI (tissue factor pathway inhibitor)
- SPRED1 (sprouty related EVH1 domain containing 1)
- RBMS1 (RNA binding motif single stranded interacting protein 1)

Decreased expression (100):
CYP1B1, PTGS2, HSP90B1, CXCL8, SQSTM1, MT2A, FTH1, TMSB4X, FTL, HLA-B, SCD, TFPI2, S100A6, LOC102724023, ZFP36L1, IFI6, B2M, MRPS6, TPT1, IFI27, ATP1B1, ARID4B, SLC25A37, TMSB10, SOX4,
ARL6IP1, NUCKS1, HMGA1, CENPF, IRF2BP2, SERPINE2, TOP2A, GFPT1, BASP1, PLIN2, BZW1, ACBD3, SPAG9, WSB1, CP, IL6, PNRC1, SOD2, EIF2AK3, MT1X, ARF1, HLA-A, RASSF8, COXFA4L3, LMNA,
PDXDC1, HSPA5, YBX3, TPR, DUSP6, CALR, RND3, SON, SRSF11, FBN1, CXCL1, SDCBP, RAD21, PMAIP1, KDM5B, RBM25, NUCB2, UBXN4, TM4SF1, KDELR1, KRR1, BIRC3, CBX3, EIF1, ZFP91,
LAMB3, SEPTIN2, GOLGA4, P4HA2, RAI14, BTG1, CCDC47, TUBA1C, VIM, GLG1, NCOA7, DSTN, PLAUR, SREBF2, RNMT, SERBP1, IGFBP3, SEC61G, ARPC1B, SNAPC1, BLZF1, DDX5, ERLEC1, ANP32E, INSIG1
